Organism: Homo sapiens
Source: BioGRID ORCS
Library: Avana (CRISPRn, knockout, Cas9)
Format: Pool, negative selection
Genes scored: 17670
Analysis: CERES
Hit criterion: Score.2 (FDR) < 0.05
Study: Meyers RM (2017), PMID 29083409

Hits (1706):
TBC1D3C, SNRPD1, POLR2L, PSMA3, EEF2, PSMA6, RAN, SS18L2, SARS1, EIF2S1, GINS2, RPL12, PSMB3, RPS11, RACK1, WDR82, LSM2, WDR43, PRPF19, PSMD7, BUB3, YARS1, KIF11, AIRIM, LRR1,
RPL37, CHAF1B, SNRNP200, TBC1D3H, ATP6V1B2, POLR3A, RPL23, CDC45, CDCA8, CCT3, RRM2, YRDC, POLR1C, RPL4, POLR3H, PAFAH1B1, RPL27, CIAO3, ANKLE2, ESPL1, POLR2J, DONSON, FARSB, CDC16, RPL24,
RFC3, PSMD14, RPL9, HNRNPK, KPNB1, RUVBL1, EIF3CL, DPAGT1, SF1, ETF1, POLE2, VPS25, CLNS1A, SNRPF, RRM1, ATP6V1G1, NEDD8, PSMA1, PDCD2, CDK1, DBR1, RNPC3, UTP4, CDC123, ATP6V0C,
PRPF31, ATP6V1F, WEE1, MAK16, OSGEP, SPC24, UTP15, COPB1, COPG1, SRBD1, SBDS, FAU, RNGTT, KARS1, RPS20, RPS29, PRPF8, NEDD1, ATP6V1A, RPL18, SNRPA1, SMU1, DNAJC17, TRNT1, PPWD1,
SFPQ, H3C15, NCAPG, XPO1, PCNA, CDC27, ALDOA, TUBB, CDK7, MTOR, SF3A1, MASTL, CCT4, PRELID1, AARS1, DYNLRB1, RPL3, POLR3K, PSMB4, SNRPB, SOD1, HAUS1, EIF4A1, SRSF7, RPL11,
PHF5A, SAE1, SF3B4, POLD3, MRTO4, TXNL4A, SUPT6H, RPL19, RPP21, TMED7, BUD31, URB1, MIS18A, RBM22, SNRPE, PSMD6, INTS11, CRCP, PELP1, NACA, XRCC6, LUC7L3, POLR2E, TARS1, SPOUT1,
EIF3A, CDC20, SNAPC5, NARS1, TUBGCP2, PLK1, SRSF2, XAB2, SF3B5, SNAPC1, RPL32, INTS9, RPS6, PUF60, TIMELESS, TSR1, PSMA4, DDX49, MCM7, SF3A2, RUVBL2, ORC6, RPS9, NCBP2, GPN1,
RPS15A, EIF3G, DHX37, CDC5L, TRMT112, POLR2I, PFDN2, PPP1R8, ELOB, RPL10A, TINF2, ZPR1, RPL14, U2AF2, TOP2A, NIP7, QARS1, ZMAT2, POLR2B, RMP64, RPS16, MYC, MTBP, PSMA5, COPS6,
SNRPD2, MAD2L2, ERH, CHMP6, CCNA2, RFC2, SDE2, DAD1, BUB1B, GEMIN5, POLR1A, CHMP5, MTREX, CNOT3, DDB1, BRF2, ANAPC11, SF3B3, SMC2, CKAP5, RPN1, RCC1, NUDT21, EMC3, MMS22L,
RPS13, ATP1A1, DYNC1H1, RPL7A, WBP11, YJU2, MARS1, NDC80, EIF3E, MVK, GTF2B, NOL10, DDX56, NAA50, DTL, RAE1, RBM8A, VCP, CRKL, POP5, COPB2, CPSF1, SNRNP25, DDX41, PDRG1,
PRPF38B, MIS18BP1, CTCF, RPS25, ELP6, ZNHIT2, TAF1C, SCAP, SYS1, WDR18, GINS1, DHX8, RPLP0, ALG2, POLE, LYRM4, SNW1, USP5, EIF5, UBTF, EXOSC8, ANAPC4, NELFB, NUS1, GUK1,
TRAPPC3, RPL7, SRP14, RPLP2, SUPT5H, TOMM22, TCP1, RBM25, CARS1, AFG2B, LTO1, ALG11, SRSF3, POLR2A, PSMA2, RABGGTB, MDN1, RABGGTA, EIF3B, DDX55, FMC1-LUC7L2, DTYMK, SEC13, ATP6V0B, GPN2,
WARS1, NFS1, MCM5, RPS3A, RPL31, POLR3B, RAD9A, CENPW, ARMC7, PSMG4, DCLRE1B, HSPA9, POLR2C, PABPN1, PIK3C3, WDR75, CHEK1, CHAF1A, DNAJC9, HYOU1, RPA1, TPX2, ZBTB11, NUP43, SRSF11,
SEC61A1, FERMT2, POLR2D, DUT, NCAPD3, CAPZB, TRIAP1, CIAO2B, TXN, YARS2, FOXD4, EIF2B3, PRMT5, THAP1, CDC7, ISY1, NSF, LONP1, USP36, SMG1, BUD23, SF3A3, NOP56, RPL17, CIAO1,
PSMA7, RPL8, PRIM1, BYSL, HIRA, TAF6, INTS3, EIF3M, BIRC5, PSMD4, DCTN5, PKMYT1, CHMP2A, RSL24D1, RRP12, GTF2A2, ARCN1, MED30, GSPT1, CHD4, ELP5, DHDDS, SRP54, PMPCA, PCF11,
TIMM10, WDR74, HAUS5, ZNF830, RPL13, CCND1, VMA22, TRAPPC1, ECD, CENPK, EIF3I, DHX33, RPA2, RNMT, POLR1E, GGPS1, BRIX1, RPS24, RPS3, NCAPG2, HSPE1, WDR7, RPAP1, CDT1, CLTC,
NIFK, TRAPPC8, ANAPC2, COPS5, PRC1, CFAP298, ARL2, FCF1, PSMB6, CDC23, NOP9, MCM2, H2BC11, NOP58, NOC3L, EEF1A1, CSNK2B, ABCE1, TRRAP, IPO11, TTC27, PMPCB, AURKB, PRPF38A, HEATR1,
SCFD1, RPAIN, NAPA, CSTF1, RPS8, SLC39A7, SNAPC3, ACTR2, MNAT1, SSU72, UBR4, RBM14, SNRPG, RPP40, POLR1H, PMF1, RPS27A, NOC4L, CRNKL1, HNRNPC, UQCRH, ATP2A2, PSMB2, COPA, SEH1L,
RPN2, JAZF1, MED11, SSRP1, CDIPT, RPL23A, HARS1, IARS1, DDX10, PWP2, FBL, CPSF4, RPL27A, TANGO6, UBE2N, CENATAC, NRDE2, RRN3, MRGBP, HNRNPU, SASS6, CFLAR, NCBP1, GAPDH, CDC42,
TRAPPC4, DHX15, INTS4, PDCD11, NUP85, SYF2, PLA2G10, ACTL6A, LSM3, PSMC5, COG3, WDR3, SNRPC, WDHD1, CDC6, SOD2, INCENP, AURKA, ST20-MTHFS, BCL2L1, NHLRC2, DDX54, THOC7, WDR77, RPL18A,
RPS17, EMC7, WDR55, CLP1, SHQ1, TUT1, RPS12, SNU13, CCT2, PDAP1, TNPO3, TICAM2, PAM16, DDX24, RRS1, CDAN1, RAD51D, MED8, RPL35, METTL16, CENPN, SART1, ALG14, NOP16, TUBA1C,
SETD1A, CPSF2, SAP30BP, CDCA5, FEN1, TAF8, RACGAP1, GNL2, MLST8, LSM8, RGPD6, NOB1, KRABD5, HDAC3, NUTF2, RPS14, SRP72, EXOSC4, ANKRD20A2P, RPL6, GTF2H4, NLE1, LSM7, ACTR8, PPP2CA,
UBE2I, ISCU, NOL9, EIF1AD, TRAIP, ZNF492, IK, U2AF1, RPL41, CWC22, SBNO1, CCNH, GTF2E1, DCTN6, GTPBP4, AFG2A, SMARCB1, UBA2, ELL, CDC37, TBCA, VARS1, RPSA, HSPD1, KIF23,
POLR1F, KIF18A, BCLAF1, TBCB, SMC4, WNK1, PSMD13, NPLOC4, ADSL, MAT2A, NAA15, MFAP1, BRF1, CDK9, DYNC1I2, PRPF6, PRMT1, CCT8, MMS19, NOP2, PPA1, PSMC3, SART3, DDX42, PHB1,
TMEM258, TOPBP1, NUF2, PTK2, NUP133, HMGCS1, NOL6, STX18, IMP4, ZMAT5, POLR2K, SNRNP27, MCM4, MED6, GTF3A, PTPN23, GET3, NDOR1, EIF3D, YKT6, TBL3, UBE2M, RPL26, SNF8, RFC5,
TICRR, CHERP, GPN3, SON, EXOSC6, PPP1R11, TUBGCP4, MCM3AP, TLN1, PSMD1, EIF4A3, ZNF207, CMTR1, NMD3, SNAPC2, RPP14, SMC3, TUBGCP5, CHMP4B, NCAPH2, TARDBP, CHCHD4, NOP14, EIF6, AQR,
DDX23, BMS1, SENP6, CIAPIN1, TAMM41, RPP30, ILF2, KIN, IPO9, GARS1, BORA, RNPS1, NBPF3, WDR73, PAXBP1, ZNG1B, PELO, SF3B1, SDHD, GRB2, RPS28, ELP1, RSL1D1, EBNA1BP2, XRN2,
UTP20, PSMD2, LETM1, LCE1C, MCMBP, SURF6, TTC1, ELP3, EXOSC10, RPL37A, PPP1R10, TBC1D3B, RPA3, FNTB, RAD17, UBL5, CSTF3, TERF2, NRBP1, KTI12, COPS8, TONSL, RBM48, DDX51, ARF4,
NUDT4, SAP18, NUP93, RBM17, BANF1, ACTR6, XRCC3, NOP10, BCAR1, PSMB5, RNF4, UBC, COPS4, HSD17B12, RPL5, SLU7, EFTUD2, RAD51, IMP3, PPP1R12A, SPTSSA, KRI1, RPL15, PKM, MED22,
EIF2B1, SYMPK, MOCS3, TAF7, RPS18, RBM39, HSPA5, RBBP8, RPE, HYPK, IPO7, PPP4C, RFT1, DENR, SPC25, SUPT16H, PRPF3, ACTR1A, RPL36, GINS4, WDR5, POLR3F, CNIH4, THOC1, UBE2D3,
PSMB7, MEN1, PGD, PPP1R7, GTF2A1, TOP3A, RTCB, RPF1, MRPS21, DPH3, EWSR1, FAM86B1, TCOF1, METTL14, TMA16, TEDC1, MRPL10, METTL3, ABCF1, ILF3, COPS3, HINFP, CMPK1, PLK4, TERF1,
TPI1, CCNK, ESF1, PAK1IP1, RBM19, CINP, NUDC, POLR2G, OLFML3, TRAPPC11, GCN1, SNUPN, SACM1L, PDCD6, PWP1, CTNNBL1, POLR1B, YBX1, ATP6V1E1, GGTLC2, SF3B2, PPAN, GRPEL1, EEF1B2, NRF1,
ATF4, TAF5, RBBP4, VIRMA, KRTAP4-2, RPS19, KRR1, USP7, MED17, PHB2, PFN1, AHCY, CEP131, CSE1L, PYROXD1, SNRNP35, PSMD3, PFDN6, PI4KA, COPZ1, NAT10, CEP43, USP8, POP1, GPS1,
CNOT1, LRRC37A3, PSMC6, DDX47, DMAP1, CTDP1, VPS13D, FNBP4, MCM3, RBM28, SGO1, AK6, KLC2, SNRNP70, DNAJC8, ANAPC13, SMG5, KANSL3, SMN2, ELOA3BP, OIP5, MRPL21, VPS41, PGS1, PCBP2,
TUBGCP3, HAUS3, DNM2, MSTO1, SRRM1, IFITM3, GTF3C1, GOSR2, CHTF8, EXOSC7, HNRNPH1, RPS2, TOMM40, RAD21, NFYC, DDX11, SEC61G, CEP192, EXOSC2, SPATA31A6, CRIPTO, RBMXL1, ECT2, PAX8, INTS1,
AQP7, AGAP6, NVL, ROMO1, ZNHIT3, PSMC1, UFM1, EPRS1, POLR3E, TFRC, MPHOSPH10, RPL34, COASY, PPP2R1A, H2AX, GOLGA6L1, SEM1, NELFA, URM1, TMED2, BRCA2, POTEG, SNIP1, PPARGC1B, PSMG3,
VMA12, VPS28, CCT5, INTS6, PRELID3B, PYM1, RPL36AL, NCKAP1, CUL2, INTS5, NOTCH2NLA, CUL1, RPS5, GET1, CCNL1, KRT10, SPCS2, PRPF40A, RPS15, NUBP1, PSMD11, WDR12, HAUS6, CCAR1, PABPC1,
ITGAV, INTS7, STRAP, H3C13, FAM25G, EIF2B4, RNF168, PPP1R2, RPS23, RPLP1, BUB1, NUP205, CEBPZ, NDC1, RHOQ, EMC1, COX17, IPO13, GMPS, ZNF574, EIF4E, GBF1, INS, NUP214, ZNF468,
CTU2, XPO5, KCMF1, ZNHIT6, RPF2, PPIA, DOLK, UTP18, SMNDC1, RBBP6, IARS2, SMG6, DARS1, DHX16, ACIN1, STX5, RTTN, TUBG1, NCOA4, PSME1, MARS2, NHP2, CYCS, NUCLEOLIN, PSMB1,
RCL1, MRPL49, RBBP5, 729574, KRTAP5-7, UBA3, EMC4, FAM133B, CHMP1A, FRG2, RUMY2, SSBP3, GSTT2B, NCAPD2, URI1, DDOST, ANAPC15, ZNG1C, TTI1, GNL3, DDX27, PTPMT1, ELP2, IFITM2, KIF18B,
GMPPB, MYO1H, LSM6, RICTOR, LINC03124, TEX10, PNKP, PPIL4, ATP5F1E, NSA2, TUBGCP6, GEMIN6, LSG1, CPNE7, NELFE, EIF3F, DDX18, EP400, SPTLC1, NPIPA1, RPL38, POLR2F, TBCC, ERCC2, TNNT2,
RMI1, AP2S1, BOP1, THOC5, TMSB10, SRFBP1, CACTIN, CPSF6, CCDC174, RPL22L1, PRPF4, VPS18, RPS7, VRK1, FARSA, EXOC3, ALG1L1P, PCBP1, THOC3, RTRAF, CDC73, OR4F4, AKIRIN2, SETDB1, FNTA,
UBA5, EIF3H, DNM1L, DNAAF10, AHCTF1, SUPV3L1, TTK, HMGN2, RIOK2, GTF3C6, ALG1, STON1-GTF2A1L, MED26, VPS51, PAF1, EIF4G2, POLA2, NAE1, ARMC5, DHPS, GTF2H1, METAP2, BRCA1, DIS3, MED4,
RRP15, IPPK, CPSF3, RIOK1, SRP68, YPEL5, PLRG1, MDM2, HMGCR, ADAT2, MTRNR2L8, CAP1, CSNK1A1, TSEN54, PRKRA, SLC7A6OS, TIMM13, COX7C, UTP11, TUBB8, SCD, ATP5MF, HAPSTR1, MBTPS1, NOLC1,
VPS33A, TPR, GALP, ZNF816-ZNF321P, AFG3L2, TPT1, EIF2B2, CHORDC1, LARS1, CTR9, KAT8, CDH2, SNRNP40, PDS5A, STT3B, KMT2D, SPCS3, POLE3, DDX21, PHAX, SUGP1, RNASEH2C, RPL28, PES1, CNOT2,
POLR2H, SKIC8, SNRPD3, PIGH, SLC35B1, ATP6V1D, RANGAP1, GJA3, PDCL, EEF2KMT, PCID2, TTC4, TSLIG3B, FIP1L1, ARIH1, OR11H1, MED7, NPAT, UTP3, ATP6V1H, BARD1, TYMS, METTL1, TSEN2, ZNF253,
EIF4B, GINS3, ATP6V1C1, UPF1, HAUS4, MRPL27, UFD1, ARPC3, FBXO5, VPS37C, KLHL11, COG2, RPL17-C18orf32, RNF8, SRRT, CHCHD1, LPA, BDP1, LSM4, USP17L5, DEXI, RSAD1, HLA-C, SEPHS2, SKP1,
SIN3A, TGS1, TMEM82, TIMM23, HNF1B, ARGFX, FDXR, LTV1, SDHC, ELAC2, ARPC4, TTI2, GOLGA8K, ZNF407, VPS35, RBAK-RBAKDN, ELMO2, THG1L, SPDL1, H2AC4, ATL2, SPDYE2, SFSWAP, SUMO2, C19orf53,
SUGT1, DDX6, ANAPC5, BANP, DHFR, MED18, NUP160, DPM1, EARS2, GNB1L, GNG13, DXO, WDR24, GFER, RPS27, ABHD11, EPN3, NOM1, SDHAF2, FDPS, H2BC4, POU5F1B, TBCD, U2SURP, SRCAP,
EXOSC1, PREB, MYBBP1A, MDC1, KIF2C, GLE1, NDE1, STAT5A, YEATS4, RRP1, NFRKB, SETD2, MRPL12, STARD7, TOE1, PTPN1, NOP53, WDR48, CDK6, ATRIP, NUP155, ICE1, VMP1, MRPL39, TSG101,
OR1E2, MEPCE, DSCR4, LSM10, DPPA2, JMJD6, PPIH, UBE2L3, ZNF317, RINT1, CENPA, WDR46, RAB7A, PTBP1, NPIPB5, SRRM2, MKRN1, USPL1, GNPNAT1, PTPA, CENPP, DCTN2, AFDN, UBAP1, OSTC,
TOMM20, TSPYL5, SRSF10, CCDC86, SNAPC4, HAUS8, MRPS5, KDM2A, THAP12, CWF19L2, ZCRB1, PPIP5K2, RBM4, RPAP2, PPIL2, TOP1, H2BC14, AP2M1, NOPCHAP1, MVD, INTS12, DBF4, ACTR10, POLD1, SERINC4,
DPM2, HGS, BRK1, COPE, TTF2, LAMTOR4, UNC45A, RPTOR, DCTN3, DDX20, NOC2L, NSMCE3, KDSR, CYP2A13, EXOC5, PGAM1, IMPDH2, PALB2, RSRC2, SKA3, CEP97, KATNB1, TPM4, ZNF254, OGFOD1,
H2BC13, CCT6A, CSH2, TACC3, LSP1, FOXD4L6, GPX4, UBE2Q1, SNRPB2, TMED8, GATAD2A, SKP2, PPRC1, GRWD1, GEMIN4, AHCYL1, NUDCD3, RNF14, PCDH1, DPPA5, EXOSC3, CRACD, TIMM9, TELO2, HCRTR1,
RPRD1B, MCM6, TAF1D, ARF1, DR1, HAPLN2, SLC4A5, ORC1, RPL7L1, TIMM29, H2BC3, EEF1G, SRP19, NPM1, DSN1, H2BC6, COPS2, HJURP, SSB, PPP2R3C, AAMP, EPSTI1, XYLT2, SRF, NOL11,
KRTAP2-4, SRSF6, CD2BP2, UBQLN4, ZC3H18, SMARCE1, TIMM22, THAP11, UBE2O, KLF7, NXF1, NOS1AP, MRPL45, GTF2F2, EFL1, ACHE, TIPIN, OTOP1, PTPN11, LIMS1, CFAP20, CACNB3, ANKRD11, SEC63, COG8,
NOL12, NR2C2AP, TOR2A, ICE2, ZFP36L1, BRD2, TIMCC, PSMD12, CHMP7, ZNF559, ATP5F1D, SARNP, PDZK1IP1, ESS2, RIC1, GPAT2, KDM8, POP7, CDK11A, USP19, HAMP, CCNB1, NELFCD, PRRC2A, LRRC37B,
USP37, HSCB, ARFRP1, ZNF24, METAP1, DDX19A, PSTK, ZFP69B, PSD4, GEMIN7, TGFBRAP1, UBR5, E4F1, NCAPH, GTF2E2, POTEH, KAT5, MINDY2, PNN, WTAP, FXN, RNF40, PEF1, HUS1, MED28,
PLGLB2, SRSF1, ZNF33B, STIMATE-MUSTN1, NAPG, THOC6, TEN1, PRR5-ARHGAP8, ARGLU1, DLG5, UPF2, HEMK2, ACLY, ANKRD49, GSDMA, GOLGA6L6, OR7A17, XRCC2, UTP25, MYH9, RHOA, GPHRA, EIF2S2, TMX2, UBALD1,
TRNP1, STRIP1, TIMM44, ERCC4, TNS3, FCGR1BP, SETD5, NDUFAF8, PGPEP1, RAD51C, H2AC20, FRG2C, DRAP1, SPDYE1, UBA52, GET4, CENPE, CUL7, SEC62, WBP1, QKI, PRAMEF5, ERVW-1, NUFIP1, DPY19L2,
PDE4DIP, HMGA1, ZFR, GTF3C5, SINHCAF, OVGP1, HS6ST1, NUP107, SLC39A5, MEX3A, NSMCE1, ARL4D, TGIF2-RAB5IF, SYT2, PXN, ISCA2, NUP98, BTBD9, CYS1, ITGB3, SRPRA, KRTAP10-9, TMEM127, POLD2, UXS1,
DPH6, SF3B6, XRCC1, THUMPD1, KNL1, SPRTN, PNPT1, CSDE1, FEM1A, LAMTOR2, RCC1L, NPEPPS, BAP1, NFYB, OR5K2, CLPS, CAMLG, SGPP1, BOLA2, CNN2, XRCC4, ADRM1, ZW10, DNAJC11, CHTF18,
RHPN1, RAD1, DNAJA3, SEC61B, CLSPN, ZNF676, SEPSECS, MMP25, GAR1, INO80, LENG8, PALM2AKAP2, UNC50, PPP4R2, EIF4G1, SIGLEC14, MRPL15, EXOC7, CCDC74B, NOL8, KCNA10, PSMG1, HNRNPL, CCDC59, ANKRD36,
KANSL2, NBAS, CENPX, MRPL53, DERL2, NAA25, GOLGA6A, ZBTB35, TRMT5, AGAP5, SLC9B1, MRPL33, WBP4, WDR25, TUBE1, HSF1, BCCIP, USP17L12, POGZ, RELA, MAD2L1, GPR61, MAPKAP1, BUD13, NPB,
MAPRE1, RRP7A, ERCC3, NAF1, EMC2, FBLIM1, BCAN, TRIM49C, HOXD13, YY1, ZMYND8, LTB4R2, ANAPC1, MIOS, TARS2, SUPT4H1, GGT1, CENPT, ASF1A, RARRES2, INTS14, RBM34, H2AC8, PPP1CA, ITGB7,
ZNF511, BICDL2, EIF1, OR2T3, DET1, ANKRD17, MRPL4, SLC2A1, XRCC5, FAF2, H2AC12, TFAM, ACD, OVCA2, INTS8, MRPS23, RBM42, KMT2A, TMT1A, PIGO, DTX2, POC1A, COP1, YPEL3, PYGM,
POLR3C, H2AZ1, ENSA, GPR137C, THEM5, ZSCAN20, SLC35G3, TIGD1, POLE4, SLX9, EXOC1, RTEL1, RFFL, EAPP, HNRNPM, SYNPO2L, NDUFAB1, SEC16A, FGF10, NAA40, GTF2H2C, NPIPA5, WDR70, ZNF687, QRICH1,
NKAPD1, PRKAR2A, TBC1D29P, CRLS1, TADA2A, DDN, ADNP, TAF2, MEAF6, MRPL14, CDC26, RFK, RAC1, LRP4, PPP1R15B, AAAS, NASP, PMVK, PPIL1, COG6, FBN3, SET, TSEN34, GUCA2A, TSC22D2,
ATR, PPIE, ATXN7L3, EIF3J, SERF2, SEPTIN9

Screen: Cell-essential genes in KMRC-1
To identify gene hits at an FDR < 0.05, ORCS estimated FDRs for the CERES Avana dataset using customized gold-standard positive and negative sets of genes. The custom positive set included genes essential in at least 90% of cell lines in both the CERES Avana dataset (PMID:29083409) and the 10 lines included in Bertomeu et al. (PMID:29038160). The custom negative set included genes essential in zero cell lines from one of the two datasets and in <=10% of the other dataset.
Cells: KMRC-1 (Renal Cell Carcinoma Cell Line)
Setup: Timecourse, 21 Days
Phenotype: cell proliferation
